stachydrine
Homo sapiens, DSigDB

Evidence: expression signature from Connectivity Map microarrays

Down in PC3 cells (5):
GUSBP3, GUSBP9, LOC100653061, ZKSCAN1, ZNF264
